# CPC006 WSUDLCL2 6H-hdac6 inhibitor isox-10.0

Organism: Homo sapiens
Source: Enrichr library LINCS L1000 Chem Pert
Set type: genes differentially expressed after treatment with a drug or compound
Resource: https://clue.io/

Up-regulated or higher (98):
GHR, DCTD, MEIS3P1, HFE, JAG2, ACKR5, MAP3K4, CYP4F11, APOE, DDR1, GOLGA1, ESR2, CCND3, CELSR3, NBR1, ARHGAP35, ACOX1, DPT, CSPG4, HS2ST1, DENR, CCHCR1, USP22, ARFGAP1, COPS7B,
PSG1, CCDC40, CAP2, DR1, ESRRA, NUDT7, CREM, NR3C1, PCK2, CYP51A1, ANGPTL2, COL18A1, GJB3, ATP6V1D, NUP188, ARHGAP11A, NCR3, COPS8, RAB3GAP2, MELK, CPN2, KIF18B, LOX, AK2, CADM4,
NUDCD3, LSM14A, NSUN6, EN1, ANGPT2, MAP2K2, ATF2, KLK8, ALDH7A1, AKTIP, NSUN5, ACKR4, AURKA, RELB, IMPDH1, C1orf35, WASHC3, AHCYL2, APBA1, TFDP2, CD163, CCNA1, ETHE1, BAP1, C9orf40,
CMAS, NRXN2, CEP85, ANGPTL4, BMP15, CCND2, ANKRA2, DUSP22, EVI5, DECR2, MTMR7, PPP6R1, ARHGAP33, NPM1, GRWD1, BMP10, FXYD5, ASB8, ATP2A3, EHD4, DKFZP434A062, DAPK1, CDKN2A

Down-regulated or lower (96):
KCNQ1 PEA15 FOXM1 YWHAE IER3IP1 FPGS CTNND1 BAHD1 CCHCR1 DMAC2L PPP1R7 PAIP1 GPAA1 PPP1R12B TGFB1 AZIN1 SMARCC1 JMJD6 YRDC COL11A1 HEMK1 MOG TUBB6 AMOT ABHD5
PTGES PAH HDAC6 PRKAR1B NIPSNAP1 APRT ITPK1 DNAJC6 CAPZA2 PUS7L TATDN2 ANXA2P3 IGFBP1 MEAK7 PTGDR ZNF33B ACTR2 ADAMTS9 CNOT3 SGF29 COL4A3 CYP3A43 AASS AAK1 DNAH9
NQO2 HRC CDKN1C TNFSF13 TGM1 SMNDC1 MSH6 CEP290 GAA ESR1 MAP2K3 STX1A H2AC11 TPI1 PIK3C3 OPLAH RFX5 EFCAB14 GATA2 SLCO5A1 EIF4B IFT81 ATP2C1 NCK2 DNTTIP2
TGM2 IFNA2 TNFRSF9 MYO1F CSTF1 CDC14A KCNJ5 ARHGDIA ASGR1 ST6GAL1 ATP2A3 DNAI2 CALB2 ATP6V1C1 AKR7A3 TSPAN6 CNOT8 DCAF6 ALX3 RPAP1 NRP1
